Organism: Homo sapiens
Source: Harmonizome dataset Tahoe Therapeutics Tahoe 100M Perturbation Atlas
Set type: drug perturbation
Association: gene-drug perturbation associations by differential expression of gene following drug perturbation
Measurement: gene expression by RNA-seq

Increased expression (100):
- IL1RAPL1 (interleukin 1 receptor accessory protein like 1)
- TPT1 (tumor protein, translationally-controlled 1)
- PLEC (plectin)
- PDE4D (phosphodiesterase 4D)
- PALM2AKAP2 (PALM2 and AKAP2 fusion)
- CD55 (CD55 molecule (Cromer blood group))
- AHNAK (AHNAK nucleoprotein)
- MT2A (metallothionein 2A)
- MACF1 (microtubule actin crosslinking factor 1)
- BCAR3 (BCAR3 adaptor protein, NSP family member)
- MYH9 (myosin heavy chain 9)
- ST3GAL6 (ST3 beta-galactoside alpha-2,3-sialyltransferase 6)
- TMSB4X (thymosin beta 4 X-linked)
- OSMR (oncostatin M receptor)
- LMO7 (LIM domain 7)
- ASPH (aspartate beta-hydroxylase)
- MTSS1 (MTSS I-BAR domain containing 1)
- DPYD (dihydropyrimidine dehydrogenase)
- HLA-B (major histocompatibility complex, class I, B)
- RPS21 (ribosomal protein S21)
- RPLP2 (ribosomal protein lateral stalk subunit P2)
- FOXP1 (forkhead box P1)
- ITGA2 (integrin subunit alpha 2)
- EFNA5 (ephrin A5)
- RPLP1 (ribosomal protein lateral stalk subunit P1)
- EXT1 (exostosin glycosyltransferase 1)
- CD44 (CD44 molecule (IN blood group))
- TMSB10 (thymosin beta 10)
- RALY (RALY heterogeneous nuclear ribonucleoprotein)
- RIN2 (Ras and Rab interactor 2)
- AOPEP (aminopeptidase O (putative))
- SLC35F3 (solute carrier family 35 member F3)
- SMAD3 (SMAD family member 3)
- RAD51B (RAD51 paralog B)
- B2M (beta-2-microglobulin)
- DDX60L (DExD/H-box 60 like)
- DOCK5 (dedicator of cytokinesis 5)
- TXNIP (thioredoxin interacting protein)
- CDK6 (cyclin dependent kinase 6)
- HMGA2 (high mobility group AT-hook 2)
- FOXO1 (forkhead box O1)
- RPS6 (ribosomal protein S6)
- PRSS23 (serine protease 23)
- EPB41L1 (erythrocyte membrane protein band 4.1 like 1)
- IFI6 (interferon alpha inducible protein 6)
- STAT1 (signal transducer and activator of transcription 1)
- RPL11 (ribosomal protein L11)
- LAMC2 (laminin subunit gamma 2)
- SMYD3 (SET and MYND domain containing 3)
- RPS24 (ribosomal protein S24)
- PLAT (plasminogen activator, tissue type)
- RPS19 (ribosomal protein S19)
- HIVEP3 (HIVEP zinc finger 3)
- ZNFX1 (zinc finger NFX1-type containing 1)
- RIGI (RNA sensor RIG-I)
- SULF2 (sulfatase 2)
- TM4SF1 (transmembrane 4 L six family member 1)
- SEPTIN9 (septin 9)
- IMMP2L (inner mitochondrial membrane peptidase subunit 2)
- PARP14 (poly(ADP-ribose) polymerase family member 14)
- RPS13 (ribosomal protein S13)
- RPL37 (ribosomal protein L37)
- RPS12 (ribosomal protein S12)
- RPL26 (ribosomal protein L26)
- KCNMA1 (potassium calcium-activated channel subfamily M alpha 1)
- ID1 (inhibitor of DNA binding 1)
- IFITM1 (interferon induced transmembrane protein 1)
- RPL37A (ribosomal protein L37a)
- PRELID2 (PRELI domain containing 2)
- BLCAP (BLCAP apoptosis inducing factor)
- MAML2 (mastermind like transcriptional coactivator 2)
- MECOM (MDS1 and EVI1 complex locus)
- SLC38A2 (solute carrier family 38 member 2)
- AMOTL1 (angiomotin like 1)
- KLF5 (KLF transcription factor 5)
- THSD4 (thrombospondin type 1 domain containing 4)
- RPL7A (ribosomal protein L7a)
- DST (dystonin)
- YWHAB (tyrosine 3-monooxygenase/tryptophan 5-monooxygenase activation protein beta)
- RPL23 (ribosomal protein L23)
- RPS8 (ribosomal protein S8)
- SAMD9 (sterile alpha motif domain containing 9)
- RPS3 (ribosomal protein S3)
- ASAP1 (ArfGAP with SH3 domain, ankyrin repeat and PH domain 1)
- APP (amyloid beta precursor protein)
- SLC25A37 (solute carrier family 25 member 37)
- RASAL2 (RAS protein activator like 2)
- RABGAP1L (RAB GTPase activating protein 1 like)
- DUSP4 (dual specificity phosphatase 4)
- MPRIP (myosin phosphatase Rho interacting protein)
- ZC3HAV1 (zinc finger CCCH-type containing, antiviral 1)
- ATXN1 (ataxin 1)
- AHNAK2 (AHNAK nucleoprotein 2)
- EXOC4 (exocyst complex component 4)
- IFITM3 (interferon induced transmembrane protein 3)
- RPS27 (ribosomal protein S27)
- MTAP (methylthioadenosine phosphorylase)
- TXNRD1 (thioredoxin reductase 1)
- IFI44L (interferon induced protein 44 like)
- AGAP1 (ArfGAP with GTPase domain, ankyrin repeat and PH domain 1)

Decreased expression (100):
NDRG1, MEF2A, TRIO, GOLGA4, SQLE, ERO1A, HSP90B1, POTEF, ANXA1, ITCH, FTH1, RBPJ, COPA, SPAG9, DPM1, SUCO, PPDPF, RICTOR, DSTN, ESYT2, WASF2, SRP54, HSPG2, PLS3, RBM39,
MORF4L2, FHIP1A, P4HB, LMAN1, STC1, HELZ, ACBD3, HERC3, KDM5B, KRT6A, PDIA3, TAGLN2, TFG, TMEM165, PGK1, AKAP9, INSIG2, ADAMTS16, POLR2A, SEC31A, SULF1, RNF145, GARS1, NUP58, MINDY2,
PCBP2, IGF2, COG6, NAMPT, HIBADH, FOXO3, UFM1, LDHA, PDK3, RAB6A, ARF4, KRT17, GAPDH, UBA6, YBX1, SLC2A1, LAMA5, GLYAT, MUC5AC, PDPK1, CALU, KMT2E, SERPINE1, RIOK3, BHLHE40,
FAM13A, KCMF1, SEC24A, SLMAP, PTPRJ, TRAM1, IBTK, SETD5, EZR, MXI1, P4HA1, PKM, CYB5R3, EFHD2, COPB1, KTN1, DLG1, USP3, ARID4B, FOSL1, KDM6A, TTC3, SHC1, ANXA2, RNMT

Gene set: Minodronic acid_Hs 766T
Minodronic acid perturbation in Hs 766T cell line (Tahoe Therapeutics)
